Gene set: c-Kit-IN-1_SW 1088
Species: Homo sapiens
Database: Harmonizome dataset Tahoe Therapeutics Tahoe 100M Perturbation Atlas
Description: c-Kit-IN-1 perturbation in SW 1088 cell line (Tahoe Therapeutics)
Set type: drug perturbation
Association: gene-drug perturbation associations by differential expression of gene following drug perturbation
Measurement: gene expression by RNA-seq

Increased expression (100):
COL6A3, CALD1, TRIO, MYH9, KCNMA1, MACF1, AGAP1, COL5A1, DCBLD2, SND1, NRXN3, PRELID2, GBE1, TNNC1, PHLDA1, FRMD5, JARID2, HSP90AA1, VEGFA, RUNX1, ITGA2, NAMPT, PDZRN3, ITPR1, SEMA5A,
CAMK2D, FNDC3A, ARHGAP32, KMT2C, DST, EEF2, TEAD1, EGFR, NBAS, PLOD2, HMGA2, HSP90AB1, ATP13A3, PTK2, SLC2A1, IGFBP3, LRRFIP1, SDK1, DLG1, MYO10, FAM219A, PDGFC, FNDC3B, HUWE1, LAMB1,
FNIP1, HDAC9, SLC4A7, SYTL2, BACE2, HOOK2, STK17A, RYBP, TARS1, NAV2, MSI2, CORO1C, NGLY1, FLNA, STC2, BNIP3, IMMP2L, CUL3, ZFAND3, ZNF638, TTC3, PGK1, LUC7L2, WWOX, AFF3,
PLEC, HSPA8, PIAS2, DYNC1H1, MYCBP2, SIPA1L1, NKD1, SLTM, NUP58, BTAF1, WNT5A, ANKRD11, ATRX, TRIP12, ANXA5, FAT1, MAP4, TOP1, BMPR2, MSN, PPARD, PPFIBP1, SNX13, FBN1, ASAP1

Decreased expression (100):
- GAPDH (glyceraldehyde-3-phosphate dehydrogenase)
- MT2A (metallothionein 2A)
- HSPA5 (heat shock protein family A (Hsp70) member 5)
- TMSB10 (thymosin beta 10)
- VIM (vimentin)
- HSP90B1 (heat shock protein 90 beta family member 1)
- SPARC (secreted protein acidic and cysteine rich)
- HLA-B (major histocompatibility complex, class I, B)
- B2M (beta-2-microglobulin)
- PTMA (prothymosin alpha)
- FTL (ferritin light chain)
- COL1A1 (collagen type I alpha 1 chain)
- SERPINE1 (serpin family E member 1)
- PRSS23 (serine protease 23)
- SDC4 (syndecan 4)
- COL1A2 (collagen type I alpha 2 chain)
- HLA-A (major histocompatibility complex, class I, A)
- STC1 (stanniocalcin 1)
- HLA-C (major histocompatibility complex, class I, C)
- LOX (lysyl oxidase)
- EIF1 (eukaryotic translation initiation factor 1)
- OGA (O-GlcNAcase)
- LOXL2 (lysyl oxidase like 2)
- UBC (ubiquitin C)
- FTH1 (ferritin heavy chain 1)
- AKAP9 (A-kinase anchoring protein 9)
- MT1X (metallothionein 1X)
- S100A10 (S100 calcium binding protein A10)
- CCNI (cyclin I)
- CD44 (CD44 molecule (IN blood group))
- TMEM158 (transmembrane protein 158)
- TIMP3 (TIMP metallopeptidase inhibitor 3)
- MARCKS (myristoylated alanine rich protein kinase C substrate)
- CAVIN1 (caveolae associated protein 1)
- HYCC1 (hyccin PI4KA lipid kinase complex subunit 1)
- CYP1B1 (cytochrome P450 family 1 subfamily B member 1)
- H3-3B (H3.3 histone B)
- LGALS1 (galectin 1)
- SERPINE2 (serpin family E member 2)
- ERC2 (ELKS/RAB6-interacting/CAST family member 2)
- RICTOR (RPTOR independent companion of MTOR complex 2)
- P4HA2 (prolyl 4-hydroxylase subunit alpha 2)
- TPT1 (tumor protein, translationally-controlled 1)
- CXCL8 (C-X-C motif chemokine ligand 8)
- LMAN1 (lectin, mannose binding 1)
- SCD (stearoyl-CoA desaturase)
- RPLP1 (ribosomal protein lateral stalk subunit P1)
- CAV1 (caveolin 1)
- MYOF (myoferlin)
- TM4SF1 (transmembrane 4 L six family member 1)
- ITGA5 (integrin subunit alpha 5)
- S100A9 (S100 calcium binding protein A9)
- POTEF (POTE ankyrin domain family member F)
- HM13 (histocompatibility minor 13)
- GNAS (GNAS complex locus)
- ELL2 (elongation factor for RNA polymerase II 2)
- PDIA3 (protein disulfide isomerase family A member 3)
- TXNIP (thioredoxin interacting protein)
- LIMS1 (LIM zinc finger domain containing 1)
- ITGA3 (integrin subunit alpha 3)
- IGFBP7 (insulin like growth factor binding protein 7)
- TIMP1 (TIMP metallopeptidase inhibitor 1)
- ARF1 (ARF GTPase 1)
- ERO1A (endoplasmic reticulum oxidoreductase 1 alpha)
- RPL28 (ribosomal protein L28)
- SEPTIN7 (septin 7)
- WASF2 (WASP family member 2)
- HBP1 (HMG-box transcription factor 1)
- PSD3 (pleckstrin and Sec7 domain containing 3)
- HMGB1 (high mobility group box 1)
- THY1 (Thy-1 cell surface antigen)
- CD99 (CD99 molecule (Xg blood group))
- RPL34 (ribosomal protein L34)
- UGCG (UDP-glucose ceramide glucosyltransferase)
- NAV1 (neuron navigator 1)
- COL6A2 (collagen type VI alpha 2 chain)
- TFPI (tissue factor pathway inhibitor)
- GFPT1 (glutamine--fructose-6-phosphate transaminase 1)
- HDLBP (high density lipoprotein binding protein)
- NIPBL (NIPBL cohesin loading factor)
- CD55 (CD55 molecule (Cromer blood group))
- S100A6 (S100 calcium binding protein A6)
- KMT2E (lysine methyltransferase 2E (inactive))
- SRGN (serglycin)
- LOC112694756 (uncharaterized LOC112694756)
- CST3 (cystatin C)
- HIP1 (huntingtin interacting protein 1)
- PRRC1 (proline rich coiled-coil 1)
- TAX1BP1 (Tax1 binding protein 1)
- SLC38A2 (solute carrier family 38 member 2)
- LAMB3 (laminin subunit beta 3)
- TIMP2 (TIMP metallopeptidase inhibitor 2)
- HILPDA (hypoxia inducible lipid droplet associated)
- HMGB2 (high mobility group box 2)
- ARL6IP1 (ARL6 interacting reticulophagy regulator 1)
- RSRC2 (arginine and serine rich coiled-coil 2)
- COPB1 (coat protein complex I subunit beta 1)
- ADM (adrenomedullin)
- RPS5 (ribosomal protein S5)
- PDIA4 (protein disulfide isomerase family A member 4)
